Gene list: FAM3C
Species: Homo sapiens
Database: Harmonizome dataset CM4AI KOLF21J CRISPRi Gene Perturbation Atlas
Description: family with sequence similarity 3, member C. This gene is a member of the family with sequence similarity 3 (FAM3) family and encodes a secreted protein with a GG domain. A change in expression of this protein has been noted in pancreatic cancer-derived cells. [provided by RefSeq, Mar 2010] (NCBI Entrez Gene Database, 10447)
Set type: gene perturbation
Association: gene-gene perturbation associations by differential expression of gene A following perturbation of gene B
Measurement: gene expression by RNA-seq

Increased expression (318):
ECM1, RSPH6A, H1-6, DMP1, KLK5, OLAH, OLFML1, GADL1, CALHM2, GRAPL, LAMP5, ZNF365, TRPA1, NGF, GFAP, SERPINI2, PAX6, KCNJ4, KLF1, ZDHHC11B, BNIPL, GPR149, TMEM184A, GABRB1, NPIPB7,
TAFA3, ZNF541, INSYN1, LRRC63, CAPSL, MESP2, DCST1, CIMIP4, CST1, MEF2B, ADTRP, CELF6, SLC25A45, SLC5A9, CST11, TBX15, SPINK6, MAGEA4, SPAM1, ENTHD1, DNASE1L2, MGAM2, UPB1, RASA4B, CDKN2B,
OR2J2, OR2AJ1, KHDC3L, TM4SF20, WNT8B, C1GALT1C1L, CRYGN, BHMT2, TAS2R19, RASSF6, UBE2NL, KLLN, SLC22A7, C2orf80, USP50, PTH2, CACNA1I, TRPC5OS, LBP, ALPK2, TRIM73, SLC39A4, C11orf87, TRPV6, RAPSN,
PTGER1, DEFB124, RNASE6, TNS1-AS1, UNC93A, MCHR1, OPRM1, FKBP6, GPR35, VN1R2, OR2T8, FMO2, MYEOV, MYPN, GATA1, SPMAP2L, ELFN2, CCDC9B, LOC112694756, SPMIP3, H4C14, OR52P1, H1-8, ALKAL1, DYNLT4,
CFAP119, TBXT, DNAI7, PLAAT4, TENT5C, GUCY1A1, GATA6, RNF183, CYP3A4, LRTM3, MSX1, CKM, MAP1LC3C, ZNF436, COX7A1, IL36G, ELAVL4, CPED1, LBHD1, ANGPT4, ZIC4, SCRT1, TLR7, MOV10L1, GTSF1,
BARX1, NR0B1, MS4A13, GJD2, PRR4, C1QL2, KLRF1, PDE1B, RSPH14, GDF10, GJA4, KIFC2, DCAF12L2, PYHIN1, SLC17A8, ITGB7, GP1BB, CEL, FNDC8, MYF6, CTF1, AMN, PAG1, MT1B, PIK3C2G,
NUTM2B, LRRC3, ACKR2, FZD1, ANKS4B, CD177, ZNF750, CCL27, KCNK4, KRTAP5-11, PDE2A, CER1, GRIN3B, MUC17, DRD3, EMP1, SULT2A1, SLC47A2, NPBWR1, CFAP47, KRT222, KCNV1, CYP8B1, PRR35, CALR3,
RBMXL3, KCNA6, CST4, KLHL6, S100Z, SLC6A13, NR2F1, CD34, SERPINB8, TYR, ICAM5, EFCC1, ASCL3, LPO, OXER1, DCN, OPALIN, PSD2, ITGAM, CTAG2, NLRP14, PCDHGA11, GOLGA8N, GRM6, PLA2G5,
MEIG1, DKK1, TRAF3IP3, HEPACAM, GLT6D1, CETP, NT5C1B, CHAT, PGR, TMEM86A, ALLC, SIGLEC16, OR56B1, PRSS37, TSPYL6, SEL1L2, GREM1, FRMPD1, SUSD5, PYCR3, TMEM67, LLGL2, EIF1AX, MCF2L, NME7,
HMSD, SPATA12, ASIC4, MAP6, DHX8, ZNF577, VAMP2, SEPTIN8, NAPB, SLC13A3, SMCHD1, LEF1, TWF1, NEMP2, FBXL16, ELF1, KMT2C, HERC5, MOAP1, SEMA6B, DCTN6, ALX1, ATL1, GPAT3, GLIPR1,
KCNAB1, USP28, VCX, KIF1C-AS1, TADA1, LRP8, RFX8, CD248, IFIT1, SEC14L6, NUDCD1, ZNF114, C2, NDUFAF6, ZNF182, SIN3B, GIGYF1, THSD4, TBL3, SYT16, PNMA1, SYNJ2, CADM3, ATP2A3, BMP8A,
NPIPB9, RFX5, CLPB, SUSD4, APBA2, SRRD, TAF3, RHOH, GOLGA3, DESI1, SFT2D2, PTS, SHTN1, PREP, CCAR2, UPF2, LPAR1, RAB43, PBDC1, MSI1, ECI1, LTBP4, SORBS2, ZNF454, WWOX,
GIPC2, TRIM69, MBD2, RNF144A, BMPR2, STKLD1, ANXA7, COLQ, WWP1, TMCO6, SPATA6, SNX17, SENP8, CTHRC1, SLC67A1, GPHN, ERC1, FAM221A

Decreased expression (168):
TPRKB, SGK2, USP27X, CNDP1, RBP5, WDR77, SMIM24, GET4, BRINP2, PF4, KCNMB1, PHOSPHO1, BRINP3, LST1, ZNF287, ABCG4, GJD3, MC1R, VANGL1, PHEX, BGN, TMEM204, ZNHIT2, SHISAL2A, TEX46,
CAPS, SMPD1, PABPC1L2A, PRRT4, C19orf84, FCRLB, ACTB, ZNF471, SERPIND1, POMC, KIAA2013, FAM3C, C1orf115, KCNC3, ICAM1, NELFB, B4GALT1, RPS28, BAX, ATP5ME, CD58, MRPS26, CPEB2, ALDH1A3, CCDC88B,
MSRB2, SPRY1, MPV17, UBA1, RFT1, UBE2S, CTSD, STRADB, NOPCHAP1, ANTKMT, MRPL2, ARHGDIA, UGT8, CA11, BAK1, OSMR, CASP7, TFCP2L1, TNK1, CRACDL, TAMALIN, NLRC3, UTP3, PDE1A, NBPF20,
TMEM74B, RIPK4, ZHX1, CD70, CD86, NDUFB11, TMSB15B, GPR18, IKBKE, NUP210L, COX5B, COPS3, INTS15, SURF2, PCGF2, TUBB4B, B3GALT4, CHMP2A, EPSTI1, SCD5, BEX4, PI4KB, SLC25A4, POLR3D, LY75,
PHYH, TFE3, SLC1A6, FBXO41, SNN, KDM6B, RNF8, CCDC149, CDCA8, NAA15, CRIPT, RABAC1, UPF3B, TMEM35A, SCLT1, PLXNA1, ROMO1, PYM1, UBL7, EIF4A2, MRPS24, NSRP1, PTAR1, STARD3, TEC,
MBTPS1, SCML1, TFAP2C, ANKRD7, PCBD1, SLC7A3, MYO1B, KRT8, HCCS, MAD1L1, BEX5, SPIN2B, PIM2, TMPO, HOMEZ, CDK10, TMEM18, TARS3, ZNF862, SPC25, FASTKD2, CYP39A1, SNX29, LCLAT1, VCL,
ANKZF1, ASAH2B, PIERCE2, AIMP2, SIK1, ZNF581, SPAG17, H3-3A, BCAP31, FAM13B, ENY2, FNDC4, NUBP2, LRRC41, RHOA, TBC1D16, SH2D4A, DPM3
